Organism: Homo sapiens
Source: Enrichr library LINCS L1000 Chem Pert
Set type: genes differentially expressed after treatment with a drug or compound
Resource: https://clue.io/

Up-regulated or higher (53):
- ABCD3 (ATP binding cassette subfamily D member 3)
- ADAMTS2 (ADAM metallopeptidase with thrombospondin type 1 motif 2)
- ADCY2 (adenylate cyclase 2)
- ADH5 (alcohol dehydrogenase 5 (class III), chi polypeptide)
- ALMS1 (ALMS1 centrosome and basal body associated protein)
- AP2S1 (adaptor related protein complex 2 subunit sigma 1)
- AP3S2 (adaptor related protein complex 3 subunit sigma 2)
- ARID1A (AT-rich interaction domain 1A)
- ATP2B2 (ATPase plasma membrane Ca2+ transporting 2)
- ATP6V0A2 (ATPase H+ transporting V0 subunit a2)
- C2CD2L (C2CD2 like)
- CALM1 (calmodulin 1)
- CAST (calpastatin)
- CCN2 (cellular communication network factor 2)
- CDC14B (cell division cycle 14B)
- CDK19 (cyclin dependent kinase 19)
- CDK5R1 (cyclin dependent kinase 5 regulatory subunit 1)
- CDT1 (chromatin licensing and DNA replication factor 1)
- CHKA (choline kinase alpha)
- CLINT1 (clathrin interactor 1)
- CNTNAP1 (contactin associated protein 1)
- CPS1-IT1 (CPS1 intronic transcript 1)
- CREB1 (cAMP responsive element binding protein 1)
- CROCC (ciliary rootlet coiled-coil, rootletin)
- CRY2 (cryptochrome circadian regulator 2)
- DEPDC5 (DEP domain containing 5, GATOR1 subcomplex subunit)
- DHRS9 (dehydrogenase/reductase 9)
- DNAH9 (dynein axonemal heavy chain 9)
- ERC2 (ELKS/RAB6-interacting/CAST family member 2)
- FAM149B1 (family with sequence similarity 149 member B1)
- G3BP1 (G3BP stress granule assembly factor 1)
- GDI2 (GDP dissociation inhibitor 2)
- GNA15 (G protein subunit alpha 15)
- HOXB8 (homeobox B8)
- IER3 (immediate early response 3)
- LINC01565 (long independently transcribed non-coding RNA 1565)
- PLCE1 (phospholipase C epsilon 1)
- PLP1 (proteolipid protein 1)
- PLS3 (plastin 3)
- PLSCR4 (phospholipid scramblase 4)
- PODXL (podocalyxin like)
- POLR3F (RNA polymerase III subunit F)
- RIMS2 (regulating synaptic membrane exocytosis 2)
- RPL31 (ribosomal protein L31)
- RRP8 (ribosomal RNA processing 8)
- SGF29 (SAGA complex associated factor 29)
- SLC22A1 (solute carrier family 22 member 1)
- SLC38A6 (solute carrier family 38 member 6)
- SLC38A7 (solute carrier family 38 member 7)
- SMYD3 (SET and MYND domain containing 3)
- SNAPC3 (small nuclear RNA activating complex polypeptide 3)
- SPPL2B (signal peptide peptidase like 2B)
- VCAN (versican)

Down-regulated or lower (33):
ABR, APRT, ART3, BABAM2, CTBP2, DDX31, DECR2, DLGAP2, EI24, ERG, FAM131B, FTSJ1, HAX1, HBB, HUS1, IFT81, ITPR1, LOC100505650, LRPAP1, NFIL3, NPM1, NPM3, NR2E3, NTRK2, OXCT1,
PLEKHH3, POLG2, PRKCI, PVALB, PVR, ZSCAN2, ZSCAN5A, ZWILCH

Set: CPC005 HT29 24H-mbcq-10.0
